# GSE178255_3_v_7_tlr4_mouse

Organism: Mus musculus (genes given as human orthologs)
Source: Harmonizome dataset RummaGEO Gene Perturbation Signatures
Set type: gene perturbation
Association: gene-gene perturbation associations by differential expression of genes across RNA-seq samples from NCBI GEO
Measurement: gene expression by RNA-seq

wt cirp strain c57bl/6 lung fibroblasts rmcirp wild type pulmonary vs tlr4 ko tgf ãx9f strain c57bl/6 lung fibroblasts rmtgf beta1 / pulmonary (RummaGEO, )

Increased expression (878):
ABCC3, ABCD1, ABCD2, ABCG1, ABHD12, ABI3, ACOX3, ACP2, ACTR2, ADAM10, ADAM15, ADAM8, ADAMTSL1, ADAP1, ADAP2, ADCY7, ADGRE1, AGL, AGMO, AHCYL2, AHNAK, AIF1, AIM2, AJUBA, AKNA,
AKR1A1, ALDH2, ALDH3B1, ALDOC, ALOX5, ALOX5AP, ALS2CL, AMZ1, ANKLE1, ANKRD44, ANPEP, ANXA11, ANXA3, ANXA4, AOAH, AP1B1, AP2A2, AP2S1, APLP2, APOBEC1, APOBR, APOC2, APOE, APP, ARAP1,
ARAP3, ARFGEF3, ARHGAP15, ARHGAP18, ARHGAP19, ARHGAP25, ARHGAP30, ARHGAP4, ARHGAP45, ARHGAP9, ARHGDIB, ARHGEF1, ARHGEF6, ARHGEF7, ARL11, ARPC2, ARRB1, ARRB2, ARRDC1, ASF1B, ATAD2, ATP13A2, ATP1A3, ATP1B3, ATP2A3,
ATP6AP1, ATP6AP2, ATP6V0B, ATP6V0C, ATP6V0D2, ATP6V1A, ATP6V1B2, ATP6V1C1, ATP6V1F, ATP8B4, B3GNT3, B3GNT7, BASP1, BCAP29, BCAR3, BCL6, BHLHE41, BIN2, BIN3, BLNK, BLTP2, BLVRA, BMP1, BRMS1, BST1,
BTK, C16orf54, C19orf38, C1QA, C1QB, C1QC, C1QL3, C3AR1, C3orf70, C5AR1, CA5B, CACNA1D, CALM1, CAMK1, CAMK1D, CAPG, CAPN1, CAPN2, CARD19, CARD9, CCDC125, CCDC80, CCDC88B, CCL17, CCN4,
CCND1, CCNI, CD180, CD200R1, CD22, CD244, CD248, CD300A, CD300LB, CD36, CD37, CD48, CD52, CD53, CD68, CD72, CD80, CD84, CD9, CD93, CDC25B, CDC42, CDC42BPA, CDC42SE2, CDCA7L,
CDH10, CDK18, CDK19, CDS1, CDT1, CEP250, CEP70, CERS5, CFP, CKB, CLCN3, CLEC4D, CLEC5A, CLEC7A, CLN3, CLN6, CLTA, CLTB, CMKLR1, CMTM7, CNDP2, COL11A1, COL15A1, COL4A5, COPG2,
CORO1A, CORO1C, CORO7, COTL1, CRABP2, CRACR2B, CRB2, CREG1, CREG2, CRIP1, CSF1R, CTNNBIP1, CTNS, CTSA, CTSB, CTSC, CTSD, CTSH, CTSL, CTSS, CTSZ, CX3CR1, CYBA, CYFIP2, CYGB,
CYRIA, CYSTM1, CYTH1, CYTH4, DAB2, DAZAP2, DEF6, DENND1C, DENND4B, DERA, DES, DGKD, DGKZ, DHRS3, DHRS9, DIAPH1, DNA2, DNASE1L1, DNASE2, DNM2, DNMT3A, DOCK10, DOCK11, DOCK2, DOCK8,
DOK2, DOK3, DOP1B, DPEP2, DPP7, DUSP3, E2F2, E2F8, EBF2, EDIL3, EGLN1, EHBP1L1, EIF2S3, ELF4, ELMO1, ELOVL1, EMILIN2, ENPP1, EPB41, EPB41L2, EPN1, EPS15, ERO1B, ERP29, ESRP2,
ESYT1, ETV6, EVI2B, EVL, EXOC6, F13A1, FABP5, FADS1, FADS3, FAM234A, FAM234B, FAM53B, FAM78A, FAM89B, FANCG, FAT3, FBLN2, FBXL2, FCER1G, FCRL2, FDFT1, FERMT3, FES, FGD3, FGD4,
FGR, FHOD1, FKBP15, FLI1, FLII, FLOT1, FLOT2, FLT1, FMNL1, FNBP1, FOLR2, FOXC2, FRMD4B, FTH1, FTL, FUCA1, FUCA2, FXYD5, FYB1, FYN, FZD6, FZR1, GAB3, GALC, GALNS,
GALNT1, GALNT12, GALNT16, GALNT3, GALNT6, GALNT7, GAS2L3, GAS6, GATA4, GATM, GCNT1, GDA, GDF3, GDF6, GDPD5, GGA3, GGH, GGT5, GJB5, GLB1, GLTP, GM2A, GMFG, GMIP, GMNN,
GNA12, GNA15, GNG2, GNGT2, GNPDA1, GPD1L, GPNMB, GPR137B, GPR160, GPR183, GPR65, GPSM3, GRK2, GRN, GSN, GUSB, HACD4, HAUS8, HCLS1, HERC3, HES1, HEXA, HEXB, HFE, HGSNAT,
HHEX, HK3, HMGCL, HOXB9, HPGD, HPGDS, HPS3, HPSE, HRH1, HSD17B11, HSD3B7, HTATIP2, IDE, IDH1, IFI30, IGSF8, IKZF1, IL10RA, IL16, IL21R, IL2RG, INPP4B, INPP5D, INSYN1, IQGAP1,
IQGAP2, IRAG2, IRF5, IRF8, IRX2, ISYNA1, ITGA11, ITGA6, ITGAM, ITGB2, ITGB5, ITM2B, ITPRIPL1, JADE1, JADE2, JUP, KANK2, KCNAB2, KCNK13, KCNK6, KCNN4, KCTD12, KIF16B, KIF21B, KLC4,
KLF10, KLF6, KRT18, KRT80, L1CAM, LAMA2, LAMP1, LAMP2, LAPTM5, LAT2, LCP1, LDLR, LDLRAD3, LDLRAD4, LDLRAP1, LFNG, LGALS3, LGMN, LIG1, LIPA, LMO2, LMTK1, LONRF3, LOX, LPAR5,
LPAR6, LPCAT2, LPXN, LRRC25, LRRFIP1, LRRK1, LRRN4CL, LSP1, LY86, LYL1, LYN, MACIR, MADD, MAF, MAFB, MAN1C1, MAN2B1, MAN2B2, MANBA, MAP1S, MAP3K1, MAP3K11, MAP3K14, MAP3K9, MAP4K2,
MAP6, MATN1, MBP, MCM6, MCOLN1, MCUB, MEF2A, MERTK, MFSD12, MFSD6, MGLL, MICAL2, MICAL3, MID2, MILR1, MINDY2, MIP, MKI67, MKRN1, MN1, MOSPD2, MRC1, MRGPRE, MROH1, MS4A14,
MS4A7, MSN, MSR1, MSRB1, MTMR6, MTSS1, MTUS1, MVB12B, MYL12B, MYO1C, MYO1E, MYO1F, MYO1G, MYO5A, MYO7A, NAA60, NAGA, NAGLU, NAGPA, NBEAL2, NCAM1, NCAPG2, NCEH1, NCF1, NCF2,
NCF4, NCKAP1L, NCOA3, NDUFAF3, NECAP2, NEMP2, NEURL1, NEURL3, NFAM1, NFATC2, NFKBID, NHSL1, NHSL3, NIPAL3, NKX6-1, NLRP1, NOTCH4, NOX4, NPC1, NPL, NRAS, NREP, NRP2, NRROS, NTN4,
NTPCR, NUAK1, NUP210, NXPH4, OGFRL1, OLFM1, ORMDL2, OSBPL8, OSTF1, OTULINL, P2RX4, P2RX7, P2RY12, P2RY6, PACC1, PACS2, PACSIN2, PADI2, PALB2, PAPPA, PAQR7, PARVG, PCCA, PCDHA6, PCED1B,
PCNA, PCOLCE2, PCTP, PCYOX1, PCYT1A, PDCD6IP, PDE1C, PDE8A, PDK1, PDLIM1, PEA15, PEDS1, PELI2, PF4, PFKP, PGAM1, PGAP6, PGF, PGM2L1, PGRMC2, PHKA2, PID1, PIK3CB, PIK3CD, PIK3CG,
PILRA, PIP4K2A, PKIB, PKM, PKN1, PLA1A, PLA2G7, PLAAT3, PLCB2, PLCG2, PLCL2, PLD4, PLEKHA1, PLEKHB2, PLEKHG3, PLEKHM2, PLEKHO1, PLIN2, PLIN3, PLOD1, PLP2, PLPP2, PLTP, PLXDC1, PLXNA1,
PLXNB2, PLXNC1, PMP22, PNPLA7, POLD1, POLD3, POLE, POLI, PON3, POSTN, POU2F2, PPFIA4, PPP1R13L, PPP1R2, PPP1R3B, PPP1R3D, PPT2, PRAM1, PREX1, PRKAG2, PRKCB, PRKCH, PRKDC, PRNP, PRUNE2,
PSAP, PSD3, PSD4, PSTPIP1, PTK2B, PTPN18, PTPN6, PTPN7, PTPRC, PTPRO, PYGL, QDPR, RAB31, RAB3D, RAB3IL1, RAB7B, RAC2, RALGAPA2, RAP2B, RAPGEF5, RASAL3, RASGRP4, RASSF2, RASSF3, RASSF5,
RBL1, RBM47, RCBTB2, RCSD1, REEP4, RENBP, REPS2, RETREG1, RFLNB, RGL2, RGS10, RGS11, RGS14, RGS19, RHEB, RHOH, RIN3, RINL, RMI1, RNASE6, RNF128, RNF13, RNF130, RNF141, RNPEP,
ROR1, RPH3A, RPS6KA1, RPS6KA5, RRAGC, RRAGD, RTN3, RTN4, RUFY1, SARS1, SASH3, SBNO2, SCAMP5, SCLY, SEC14L1, SELENOP, SELPLG, SEMA4D, SEPTIN8, SESN1, SETD3, SFT2D2, SFXN5, SGPL1, SGSH,
SH2B3, SH2D3C, SH3BGRL3, SH3BP2, SH3TC1, SHTN1, SIAE, SIGLEC1, SIPA1, SIRPA, SKAP2, SKI, SLAMF9, SLC11A1, SLC12A5, SLC12A7, SLC16A6, SLC17A5, SLC17A9, SLC25A45, SLC27A1, SLC35F6, SLC35G1, SLC37A2, SLC38A1,
SLC38A12, SLC39A8, SLC40A1, SLC43A2, SLC52A3, SLC66A3, SLC68A1, SLC7A7, SLC7A8, SLC8B1, SLC9A9, SLCO2B1, SMAP2, SMPDL3A, SMPDL3B, SMYD4, SNX1, SNX2, SNX20, SNX24, SNX30, SNX8, SORCS2, SPI1, SPP1,
SPTSSA, SRGN, SRI, SRPX, SRPX2, SSBP4, SSH2, ST14, ST18, STAB1, STARD8, STARD9, STAT6, STEAP3, STK10, STK17B, STMN1, STRBP, STX2, STX7, STXBP2, SUSD1, SUSD3, SYNGR1, SYNGR2,
SYNJ1, TAL1, TBC1D22A, TBC1D8, TBC1D9, TBKBP1, TBX15, TBXAS1, TCF7L2, TCN2, TCTN3, TEP1, TFEB, TG, TGFBRAP1, TGM2, THEMIS2, TICAM2, TIFAB, TIMP3, TIPE2, TJP1, TJP3, TKT, TLE5,
TLR7, TLR8, TM6SF1, TMC8, TMEM164, TMEM254, TMEM273, TMEM37, TMEM41B, TMEM43, TMEM86A, TMPO, TNFAIP8, TNFRSF11A, TNFRSF13B, TNFRSF21, TNFSF13, TNFSF14, TNFSF9, TNIK, TNS1, TOM1, TPCN2, TPD52, TPP1,
TPRA1, TRAF3IP3, TRAPPC14, TREM1, TREM2, TRIM3, TRIM47, TRPM2, TRPV2, TRPV4, TSKU, TSPAN14, TSPAN32, TSPOAP1, TTYH3, TXNIP, TYROBP, UAP1L1, UBTD1, UCP2, UGP2, UNC119, UNC13D, UNC93B1, USF2,
VAV1, VAV2, VAV3, VDAC1, VILL, VPS13C, VSIR, VWF, WAS, WASHC2C, WBP2, WDFY4, WDR62, WEE1, WIPF1, WNT10B, WT1, WWC2, XTBD1, YWHAH, ZC3H12D, ZDHHC14, ZDHHC2, ZFAND6, ZFHX3,
ZNF362, ZNF710, ZRANB3

Decreased expression (510):
CRISPLD1, CCL20, TSHZ1, H6PD, GDF10, C11orf68, BMP4, SLC39A14, KLF9, HSPA1A, GYPC, PSMA6, RFFL, CHUK, TP53INP1, ADAMTS9, TNFRSF1B, ROBO2, AASS, SLC16A2, SAMD14, TNC, MAP1A, ANK3, CMTR1,
NUS1, PARP10, GSTT1, FOSL2, TMEM176A, NOS2, ADAR, PDE1A, TTC39B, EDNRA, ADGRG6, MCC, STARD5, MFAP2, CRISPLD2, JAK2, ANO1, TMEM176B, PCDH7, PGM3, CLEC4E, FST, SC5D, RASGRP1, PNP,
SNTB1, MPZL1, SMOC2, CCL22, SEMA3C, REL, ASCC3, ACVR1B, MMP13, ZMYM3, KTN1, SLAMF7, NR2F2, MOCS1, PRR16, PI4K2B, CCT6A, HGF, SORCS1, ZSWIM4, ZBTB12, S100A10, NFE2L2, TMEM39A, CALB2,
GCLC, EGLN3, MAPK13, ZNF146, PIK3R1, PNRC1, CYP7B1, CLIP2, CUL7, SLCO4A1, ZC3H12A, LRIG1, KCNE4, GPC3, MARCHF5, NADK, WDFY1, OSBPL6, SUSD6, NET1, STX6, IP6K1, FOXL1, PDE7B, PCYT1B,
PDE3A, CTNNA2, DIO2, CCND2, SVEP1, PAK5, ZFP36L1, TTLL7, CFAP69, GATA2, ADORA2A, RGS5, NFKB1, DCBLD2, FREM2, CFB, TMEM38B, MLKL, ARHGAP6, CXCL16, NPNT, NFKBIB, WFS1, RPS27A, MARCO,
TMEM132E, HECTD1, SYDE1, B3GALT1, ADAMTS7, NFKB2, FGF7, RALGDS, SP5, ZNF281, GREM2, FSTL1, TRAF1, SLIT2, TCIM, PLEKHH2, BIRC2, PRKAR2B, ADORA1, GJD3, AVL9, CEBPD, ICAM1, DENR, ISCA1,
SLC33A1, ADORA2B, PI15, TMEM185A, PSMD10, TSLP, STK40, TNFAIP2, PHLDA1, ABHD17C, IRAK3, IFNAR2, RNF125, FPR2, MX1, DPY19L1, RIPK3, FOXP1, CDH13, NXPH3, MFAP3L, COXFA4, KCNK2, PEAR1, TBX4,
SHC1, LIFR, GAS1, SPRYD7, KCTD8, GPRASP3, IP6K2, CSF3, SOCS1, EFEMP1, ARRDC3, KCNJ8, RGS17, XKR8, SIK1, IGFBP5, NNT, FMO2, BDKRB1, IL1RN, HELZ2, MTNR1B, KCNQ5, DRAM1, TANK,
MAGED2, LGALS8, CCL2, RAMP3, EVA1B, DAXX, BMP6, LCN2, LMO7, CCDC157, LMTK3, STC1, EML1, VCAN, DCUN1D5, PAPPA2, NID2, TBC1D2B, ASTN2, ADAMTSL3, IL36R, MANF, THBD, CACNA1C, NOD1,
ARF4, PLSCR2, SRPRA, RNF146, PPP4R4, FAM117A, SLC1A2, A4GALT, PDE10A, GOPC, SLPI, SLC11A2, PLPP3, CSF2, MAPRE2, DEPDC5, DAAM1, PCDH9, ESD, FGF10, PTGR3, ARHGEF17, CP, CCNL2, CRH,
MTHFD2L, EID1, LRRC59, PNPLA8, FPR1, TTC19, DGAT2, SLC7A2, HCAR2, CCBE1, STIP1, SLC12A2, CD47, CCT3, ARMCX4, SLC25A15, C1QTNF7, TNFSF11, PLA2G6, DDR2, CEMIP2, CH25H, ENPP4, PODN, NAAA,
LAYN, SSC5D, OSMR, F10, SLCO3A1, TNIP1, TOR1AIP2, ANGPT1, MYO10, NBR1, EMP2, FOXF1, ANGPT2, MMP8, CHIC2, ANKRD28, FRZB, PTGER2, GDNF, CD55, SPRY4, PRRX1, BHLHE22, IL1A, SHISA2,
HSPH1, RSRC2, GREM1, MCTP2, NRN1, MORF4L2, MMP10, ZFPM2, DPEP1, TAPT1, RELB, NOL3, ABCC1, LIMCH1, CD200, SEPTIN4, INSR, PPFIA3, PBX1, NGLY1, ABI3BP, CALU, AUTS2, MXD1, SOD2,
TMTC2, IL13RA2, PCDH17, MAP4K4, PRELP, KIF3C, MYO1B, UNC5C, KCNA4, TARM1, MAN2A1, ORAI2, ARL1, CCK, PALM2AKAP2, PTPRK, FXYD1, GAREM1, ODC1, TNF, PTCH1, PTX3, DNAJB6, NETO2, MMD,
MALT1, SLC36A2, CCL5, IL1B, MGP, NR4A2, CITED2, GPRC5B, RNF114, ROR2, SIK3, IL1R1, CD38, AGRN, TCP11L2, ZC3HAV1, OGFR, ARHGAP28, HSD3B1, NFKBIZ, CLMP, FNDC3A, IFIT2, ACOD1, KCNJ2,
KDM4A, DNAJA2, LGI2, MYOT, XKR4, SYT13, YME1L1, GPR149, PENK, SOD3, HTR2A, GPR84, SOCS3, DNAJB2, MYCBP2, NLRP3, PIP4P2, ACSL1, ACP5, ARTN, SLTM, HM13, RNF213, TWIST2, EPHA7,
ITPRIPL2, MAP3K6, USO1, CCDC186, IL12A, SEC24D, FZD1, TGFBR3, RBM46, TP53I11, FOXO3, SDK1, DIAPH2, GNAI1, SVBP, THY1, IFNAR1, LAMA5, IER3, GPM6B, EDF1, DHX40, AHR, KANSL2, CD40,
LIF, EREG, GHRL, LPAR1, MAPKAPK2, ADM, HUNK, RSBN1, VCAM1, GCH1, MRPS12, RAPGEF2, PNPT1, RBFOX1, CHIC1, TRIM56, IGSF10, DDX24, SESTD1, ARL5B, NFKBIE, CA13, TRAM1L1, TMEM100, GNL3L,
AKAP12, DCBLD1, SDC4, NLGN2, CD274, PDGFRA, SLC16A9, MSTN, SORBS2, STAU1, MICALL2, FBLN1, SLC14A1, GRIN3A, PLEKHO2, PSMD11, PLAU, ABI1, ACP3, SMOC1, TNFRSF9, CSNK1A1, BCL6B, MBD1, MIGA2,
TSPAN7, MEX3A, IL6, ZC3H13, RBPJ, RASL11A, GPR137C, PTGES, SNN, ADAMTS4, DTNB, MYBL1, MC2R, NUPR1, PDE4B, HS3ST1, PLA2G4A, ADAM23, ST3GAL1, USP40, SELP, ACSL6, YPEL2, UACA, TTC39C,
LRRC8D, TRIM25, IGFBP4, CCRL2, TXNDC5, ADAMTS14, TM4SF1, NFKBIA, PTPN13, MARCHF3

Study: GSE178255
Link: https://rummageo.com/term-search?q=GSE178255
